COPG2
Homo sapiens, Harmonizome dataset CM4AI KOLF21J CRISPRi Gene Perturbation Atlas

coatomer protein complex, subunit gamma 2.  (NCBI Entrez Gene Database, 26958)

Set type: gene perturbation
Association: gene-gene perturbation associations by differential expression of gene A following perturbation of gene B
Measurement: gene expression by RNA-seq

Increased expression (197):
PCDHB10 TREM2 PROKR1 SCN2B GNLY CD209 BTC TSGA13 GLUD2 RAX RASL10A BCAR1 PRB2 ZNF436 RS1 SLC22A10 P2RY6 LTC4S TPBGL SIX1 ABCC9 ZNF467 SGPP2 DRP2 PTGER1
NUDT18 SHE LBX2 MYO1G CPLX4 HLA-DPA1 RPEL1 BHLHE40 CXCL2 NME5 LMO1 SS18 PAX9 CSMD3 OPRL1 SSTR5 DIRAS2 TAL1 TNFSF9 NXPE1 KRABD1 H1-8 CFAP206 CCDC187 SPART
GNGT2 GIPC3 CLDN14 SIM1 AMY1A GARIN6 HOATZ THSD8 FAM240C WASL-DT CPNE8-AS1 CIMIP3 SRARP GNG5B C20orf204 ACP7 TBC1D3L C1QTNF9B OVOL1 NPFF PIWIL1 PRR18 C1QL3 NPNT GOLGA7B
NR1I3 AMBP TACR2 OOSP1 ABCC11 PAPOLB TREX2 WNT16 OR51M1 TBX10 GPR84 STARD6 SAMD15 CHRD GPAT2 SPRN CXCR6 PKHD1L1 CYP1A1 RTBDN SLC7A9 WFDC9 CLEC4G EMP1 THTPA
DQX1 NXNL1 CASS4 SPAG11B FBXO39 EBF2 PHOX2A KCNK4 GRIN1 SLC14A1 P2RX1 SIAH3 SAMD9 MYADML2 PCDHAC2 OTP WNT10B MEPE PLA2G5 CNGB1 TEX29 NKX6-1 ORM1 PFN4 SAMD5
SYNGR4 OTOP2 SOSTDC1 DND1 NCR3 PSG9 CD28 TMEM255A PRSS57 CD226 KCNH3 IL37 TMPRSS12 GRM6 SLX1B NPR3 ASCL3 DSPP ANXA2R NFE2 IRX1 TPRX1 TMEM86A ZNF804B PNLDC1
DHRS7C TMEM132D TMIGD3 CARD9 ABCA10 SOST GCM1 PCDHGA12 CANT1 ENDOV CNTN3 TPH1 DNAJB7 SH3RF2 TAX1BP3 GALNT18 ZBTB4 GGH ARL4D HNF1B FGR ZYG11B CLK1 NEK8 GINS4
NDUFB3 GOLGA6C NOS3 EBI3 CSRNP2 UGCG MAP6D1 ZKSCAN2 CNGA1 AMD1 FMNL1 LSG1 AP3M1 GALE C11orf71 ZNF660 ZNF385B ZMIZ1 ETV5 COPG1 GBGT1 AEN

Decreased expression (89):
- MTPN (myotrophin)
- DCLK2 (doublecortin like kinase 2)
- TMTC1 (transmembrane O-mannosyltransferase targeting cadherins 1)
- TRIM17 (tripartite motif containing 17)
- RXFP1 (relaxin family peptide receptor 1)
- CHRNA3 (cholinergic receptor nicotinic alpha 3 subunit)
- ZNF444 (zinc finger protein 444)
- ITFG1 (integrin alpha FG-GAP repeat containing 1)
- ARID4A (AT-rich interaction domain 4A)
- MAPK15 (mitogen-activated protein kinase 15)
- GSG1L (GSG1 like)
- ZNF324B (zinc finger protein 324B)
- ACOT12 (acyl-CoA thioesterase 12)
- ABCA4 (ATP binding cassette subfamily A member 4)
- KIAA1755 (KIAA1755)
- PFKFB1 (6-phosphofructo-2-kinase/fructose-2,6-biphosphatase 1)
- ADRA1D (adrenoceptor alpha 1D)
- SFN (stratifin)
- ABCA12 (ATP binding cassette subfamily A member 12)
- CPLANE2 (ciliogenesis and planar polarity effector complex subunit 2)
- SUSD2 (sushi domain containing 2)
- HGF (hepatocyte growth factor)
- CD70 (CD70 molecule)
- POLR2C (RNA polymerase II subunit C)
- PLCZ1 (phospholipase C zeta 1)
- LURAP1L (leucine rich adaptor protein 1 like)
- ALX4 (ALX homeobox 4)
- TMOD4 (tropomodulin 4)
- ZFP57 (ZFP57 zinc finger protein)
- GPRASP3 (G protein-coupled receptor associated sorting protein family member 3)
- ZNF25 (zinc finger protein 25)
- NBPF8 (NBPF member 8)
- AMIGO1 (adhesion molecule with Ig like domain 1)
- AQP4 (aquaporin 4)
- KCNA3 (potassium voltage-gated channel subfamily A member 3)
- OPTC (opticin)
- TSPAN16 (tetraspanin 16)
- GET4 (guided entry of tail-anchored proteins factor 4)
- SDS (serine dehydratase)
- LAMB3 (laminin subunit beta 3)
- PLD6 (phospholipase D family member 6)
- ITGA11 (integrin subunit alpha 11)
- SCARF2 (scavenger receptor class F member 2)
- RAB40A (RAB40A, member RAS oncogene family)
- EDNRB (endothelin receptor type B)
- LRRC26 (leucine rich repeat containing 26)
- P2RX7 (purinergic receptor P2X 7)
- ADRA2A (adrenoceptor alpha 2A)
- TMEM130 (transmembrane protein 130)
- CD83 (CD83 molecule)
- RHBG (Rh family B glycoprotein)
- PPP4R4 (protein phosphatase 4 regulatory subunit 4)
- MYCN (MYCN proto-oncogene, bHLH transcription factor)
- KICS2 (KICSTOR subunit 2)
- INTS6 (integrator complex subunit 6)
- MPZL1 (myelin protein zero like 1)
- YJU2B (YJU2 splicing factor homolog B)
- CHRNA4 (cholinergic receptor nicotinic alpha 4 subunit)
- GNMT (glycine N-methyltransferase)
- PCDHA12 (protocadherin alpha 12)
- VCAN (versican)
- ADAM28 (ADAM metallopeptidase domain 28)
- LSM11 (LSM11, U7 small nuclear RNA associated)
- CYYR1 (cysteine and tyrosine rich 1)
- ZNF85 (zinc finger protein 85)
- ZNF317 (zinc finger protein 317)
- CCDC97 (coiled-coil domain containing 97)
- ZNF688 (zinc finger protein 688)
- FBLL1 (fibrillarin like rRNA 2'-O-methyltransferase 1)
- NMT2 (N-myristoyltransferase 2)
- LETM2 (leucine zipper and EF-hand containing transmembrane protein 2)
- USF1 (upstream transcription factor 1)
- MEGF8 (multiple EGF like domains 8)
- PCP4 (Purkinje cell protein 4)
- BBS10 (Bardet-Biedl syndrome 10)
- ZBTB44 (zinc finger and BTB domain containing 44)
- ANKRD10 (ankyrin repeat domain 10)
- EGFL7 (EGF like domain multiple 7)
- SNRNP27 (small nuclear ribonucleoprotein U4/U6.U5 subunit 27)
- HLA-DQB1 (major histocompatibility complex, class II, DQ beta 1)
- MACIR (macrophage immunometabolism regulator)
- OGDH (oxoglutarate dehydrogenase)
- MPPED1 (metallophosphoesterase domain containing 1)
- CD59 (CD59 molecule (CD59 blood group))
- ACAD10 (acyl-CoA dehydrogenase family member 10)
- CCT7 (chaperonin containing TCP1 subunit 7)
- COPG2 (coat protein complex I subunit gamma 2)
- DRC10 (dynein regulatory complex subunit 10)
- UBE2C (ubiquitin conjugating enzyme E2 C)
